Screen: Cell-essential genes in SNU-81
Species: Homo sapiens
Database: BioGRID ORCS
Description: Genes with a Scaled Bayesian Factor (BF) greater than 0 were identified as fitness genes (hits) for this cell line in this CRISPR screen. The modified BAGEL analysis computed gene-level BFs by the sgRNAs by averaging them instead of summing them. A 5% FDR threshold was used.
Cells: SNU-81 (Cancer Cell Line)
Setup: Timecourse, 14 Days
Phenotype: cell proliferation
Library: Human CRISPR Library v.1.1 (CRISPRn, knockout, Cas9)
Format: Pool, negative selection
Genes scored: 17995
Analysis: BAGEL
Hit criterion: Score.1 (Bayes Factor) > 0.0
Study: Behan FM (2019), PMID 30971826

Hits (1446):
VCP, UBL5, UBE2I, SRP54, SRP19, SNRPG, SNRPF, SNRPE, SNRPD3, SF3B6, RPS28, RPS20, RPS19, RPS15A, RPL34, RPL21, RPL18A, RPL17, RPL12, RBM39, RAN, PSMD12, PSMB3, PSMA6, PRPF38A,
POLR2C, POLR2A, PLK4, PCNA, ORC6, NPIPA5, SNU13, NEDD8, CIAO3, MED6, LSM5, LSM3, HNRNPK, H2BC9, GSPT1, ERGIC2, EEF1A1, CTDP1, CDK1, CDC27, CCNK, BCL2L2-PABPN1, ATP6V1B2, ATP6V0C, ANAPC1,
NUTF2, ATP6V1E1, MAD2L1, NOP58, EIF4A3, ABCE1, THOC2, POLR2B, TUBG1, VPS25, SNRPA1, NUP160, ATP2A2, EIF1AX, RPS16, PSMA3, IMP3, RUVBL2, PRPF8, POLD1, UBA52, ERH, PSMD2, DTL, RPS7,
POLR2M, COPS5, RPA1, RPS15, RPS3, FAM86B1, SF1, RPS8, POLR2D, RPL37A, RPL15, RPL26, RPAP1, RFC5, ATP6V0D1, RPL23, RPL27A, MED11, TUBGCP4, CKAP5, YRDC, RRM1, SMU1, PRPF19, PHB2,
RPS11, NCBP2, SRSF2, SF3B3, MCM7, SMC4, SPC24, RANGAP1, ANAPC10, SKP1, ATP6V1A, SACM1L, MAT2A, SSU72, EIF3F, SEC61A1, PUF60, RTF2, POLR2F, CWC22, XAB2, PKMYT1, GPN2, IGBP1, PSMC4,
LRR1, CPSF2, TICRR, SARS1, RPS21, TRNT1, POLR2G, CSE1L, RPL31, RPL36, SF3B5, ACTL6A, VPS28, RRN3, DTYMK, GINS1, PSMB6, RBX1, IARS1, WEE1, DHDDS, RPS12, RPS2, RPL8, PPWD1,
AURKB, COPB2, PABPN1, TOP1, CNOT3, GINS4, CTCF, NUP155, SNW1, SNAP23, SRP68, ARIH1, TOPBP1, SNRPB2, RPL19, RPA3, WDR33, ARL2, CTNNB1, EEF2, COPS6, CENPN, RPS29, CCT6A, LSM2,
RACK1, DDX56, RBM14, NRDE2, POLR3B, POLR2H, RHEB, MED20, CPSF3, POLR1F, PAFAH1B1, SNRPD1, ALG1L1P, SEM1, KCMF1, NPLOC4, RPL38, CHMP2A, DYNC1I2, MDN1, PSMD11, NSF, NUP93, CDC20, GINS2,
KAT8, RPS4X, PSMA7, LSM7, RPS18, RPSA, TINF2, RPL7, CFAP298, EIF2S2, UBE2M, ELL, NARS1, RPS23, YBX1, EIF3B, MFAP1, CDC16, UFD1, HMGCS1, CDT1, NCBP1, MED31, SUPT16H, PSMA2,
PDPK1, TUBGCP3, AKR1B15, SMG6, DARS1, RPS14, MPHOSPH10, RPL13, RPL3, MAGOH, CCT8, LTO1, KIF23, RPF2, SDE2, KCTD10, PCID2, RACGAP1, TAF6, CDC7, RPL5, DHX15, RBMX, CENPM, TONSL,
POLR3A, BIRC5, RPLP1, RPL7A, SMG1, PSMA5, CLP1, YARS1, EIF3D, SEC61G, ARF4, SRSF7, SRSF1, RPS27A, CDK9, PPIL2, USP5, NCAPG, TSLIG1, IK, DHX9, TSR2, PRELID1, RPL36A, GTF2B,
CCT3, PSMA1, RPL32, MAK16, CENPK, EFTUD2, ECD, NUP88, SNRNP25, INTS11, KANSL2, EXOSC4, PREB, EPRS1, SEC13, PCBP2, SF3A3, RPLP0, SRSF3, ATP6V1H, CDC45, TUBA1B, EIF2S3, CHEK1, ACTR10,
HEATR1, PSMB7, COPB1, KARS1, FARSB, PLK1, UXT, GTF2A1, DENR, RIOK1, HSPA9, TNPO3, EXOSC9, SRBD1, NGDN, INTS4, ISY1-RAB43, LSM4, PPIL4, MASTL, HINFP, DUT, XPO1, GBF1, POLR1B,
ADH5, MED27, ECT2, RFC2, RBBP8, LCE1E, EXOSC3, RSL24D1, PCDHA8, RPS6, GTPBP4, CRNKL1, MYC, MED28, NOP56, SPC25, PRELID3B, NCAPH2, SLC9B1, H2BC3, PCBP1, BYSL, SLU7, ZNHIT2, ATP5F1D,
DEFB4A, PSMB2, SMC5, ALYREF, PHB1, TRMT112, PRIM1, PRPF31, CAPZB, SCFD1, NUBP1, SNAPC1, H2BC4, COPS8, UBTF, H2BC7, EIF4A1, DHX37, HARS1, CSNK1A1, PWP2, BCL2L1, SNF8, SAP30BP, INTS9,
RIOK2, BUB3, PHGR1, SNRPD2, UTP20, FBXO5, FAU, DEFB114, GMPS, GYPE, POTEI, ESPL1, RPL7L1, RAE1, MED22, U2AF1, EIF2B4, NUP133, TUT1, RGPD6, PRPF38B, POC1B-GALNT4, CUL3, KIN, PFDN2,
ANAPC2, GTF2E1, CDC5L, RPS24, COPA, PRPF4, RPL11, RPS5, DNM2, SNRNP27, ACTR6, PHAX, PSMA4, NPAT, WDR75, PSMC3, SF3B4, TPR, EIF5, NOP16, POLD3, NKAP, RBM25, NAPA, TXNL4A,
MCM2, UBE2D3, CDK12, SS18L2, SNAPC2, BRF2, SF3B2, DDX52, SNAPC4, CDC123, DDX10, RFC4, ACIN1, QARS1, PSMD14, ARGLU1, RNF113A, HNRNPL, NOL6, DDX59, DHX16, RAD51, RNMT, METTL16, PSMB4,
VCY, PRAMEF5, COPG1, POLR3F, MCL1, CENPW, LUC7L3, WDR43, CARS1, PSMB5, YJU2, RPS9, TUBGCP2, SNUPN, MTBP, RINT1, RRP7A, EXOSC2, DIMT1, KPNB1, PGAM4, PSMD3, RCC1, TRAPPC8, DDX20,
FBXW11, RNF4, RPL6, CDC23, TOP2A, RBM22, MT1E, RPL10A, TTC1, GPN1, PNN, RTEL1, POLR2L, XRCC6, APC, GNL3, YKT6, POLA2, WDR77, ANKLE2, KIF11, DCTN3, TARS1, BUD31, CCDC59,
NUP85, RABGGTB, KRTAP9-4, TRA2B, GRB2, TARDBP, PDCD11, PSMG4, UTP25, TTK, TOMM22, MED7, RBBP6, PMPCA, ENY2, DDX18, UPF2, CDK7, DKC1, ZMAT2, UBR4, UBA1, AQR, MARS1, MED4,
MCM3AP, SNRPB, RPL18, SSRP1, RPL13A, CCT4, SNRNP200, FCGR1BP, NAA15, NOL7, MZT1, MEPCE, ATP6V1F, PAM16, ERCC3, NSA2, VARS1, DCTN4, ELOC, COPZ1, BCAS2, ACTR2, NOL11, SUPT5H, EIF3A,
AP2M1, GTF2A2, CHMP6, RCL1, POLR2E, USP1, TSG101, RPL28, SBDS, NUDT21, SUPT6H, NIFK, CCT2, TUBGCP5, PSMD6, BMS1, DDX21, SMC3, DBR1, SF3A2, TCERG1, EIF3I, RPS25, EIF2B2, RPL14,
TPX2, EIF2B5, WARS1, CSNK2B, THOC5, BRF1, PYROXD1, SPDL1, MCM6, NOL10, NUDC, TANGO6, NSMCE3, UBAP1, ATP6V1G1, GTF2E2, GSK3B, EWSR1, U2AF2, TUBA1C, MED30, MED17, ZNF207, TPT1, RPP14,
DDX54, RMP64, NIP7, RPL27, ALG11, BMPR1A, RBBP4, GTF2IRD2, UTP6, SAP18, RFC3, HGS, BANF1, MCRS1, CCT7, ISY1, ANAPC5, CENPA, TCOF1, SBNO1, UTP15, CIAO2B, HCFC1, MIS12, DDB1,
RPL24, SAMM50, XRCC5, PSMC6, MCM5, STX18, EEF1G, PIK3CB, PPIAL4G, DDX47, NEDD1, CCT5, PSMG3, USP39, AHCTF1, TOMM7, METTL14, RPAP3, HNRNPU, ZCCHC9, POTED, CDC73, MRTO4, TTC27, CDC37,
RUVBL1, UBA2, POLD2, COPS2, THOC3, DYNC1H1, WDR25, PPP4C, FSAF1, NUF2, NUP214, AAMP, RPL30, RNGTT, GTF2H4, GEMIN6, SYMPK, ARCN1, ZPR1, 729574, TBL3, DSTN, LSM11, GEMIN7, SAE1,
PNO1, IPO11, EIF4E, FAM50A, SENP6, RPS13, RRP9, EXOSC7, PGD, RPAP2, THOC1, IMPDH2, SSX4, GTF2H2C, GTF3C5, PDRG1, TBC1D3F, POLR2K, DCTN2, SASS6, VDAC1, MMS22L, CACTIN, RSL1D1, BUB1B,
PDCD7, EIF3E, FARSA, SNAPC3, DDX27, PRMT1, UTP11, SNRNP70, H3C14, POLA1, IPO13, RRM2, H3C13, CENATAC, GEMIN8, NRF1, NCAPG2, CDC42, ANAPC4, NOL8, TIMELESS, HNRNPC, POP5, SF3B1, AK6,
KRTAP4-11, KRTAP5-6, ATP6V1D, PSMD1, UTP18, CFLAR, NAE1, ETF1, RUMY4, SNRNP35, ARMC7, LTV1, GRPEL1, UPF1, NUP153, H2AC17, NUS1, CCNH, SLC25A3, POTEM, ZFP14, RPP38, GPS1, MYBBP1A, PCYT1A,
SETD1A, THOC7, ATXN10, DHFR, GTF3C1, GTF3C2, RPL29, DHX8, BRD8, POLR1H, DPY19L4, TIMM9, KRTAP5-10, EIF2B3, INO80, WDR48, SCGB2A2, DHX36, ERVW-1, SMARCA5, PRPF6, FDX2, GEMIN4, INCENP, HTATSF1,
POLE2, RPA2, SMNDC1, YAE1, RPS19BP1, GEMIN5, SRP9, RBM17, SLF1, HYPK, ALG10, ZNF335, SPCS3, VDAC2, POLR1C, DMAP1, CDK11A, DSN1, NFS1, WDR55, KIF14, NAA50, RAD17, MAX, CSTF3,
VPS13D, PISD, EIF6, PPIE, TDP2, DHFR2, SRFBP1, MTREX, FDPS, WBP11, LDHA, DDX39B, MCM4, WDR12, RNF20, KNL1, RRP12, ASB3, SFSWAP, RPL35A, HJURP, AMD1, INTS1, OGT, USP37,
CLNS1A, TMSB4Y, PSMD13, ATP5F1C, WDR3, ELP3, ELP4, TIMM13, HIGD1A, GGPS1, TAF10, BUD23, HEPN1, EIF2S1, SUGP1, DNTTIP2, PHF5A, DBF4, SMC6, PLRG1, TRIM49D1, PSMC1, DDA1, ISG20L2, SMARCE1,
EGR2, GARS1, TRAPPC3, IPO7, EIF5AL1, SYF2, FCF1, RRP15, SFPQ, NVL, SF3A1, TFIP11, SDHC, SPRTN, NMT1, GTF3C4, PDCL2, LSG1, WDHD1, POLR2I, USPL1, CHAF1B, ZMAT5, RBMX2, SSX1,
TRRAP, COPE, GPKOW, GNL2, FIP1L1, CENPC, NUP205, PSMD7, COPS4, AARS1, SRCAP, SDAD1, DDX23, URI1, POLR3E, EIF5A, ADSL, RAD21, LENG1, MAP3K7, LCE2C, EIF1, CLSPN, LARP1B, PAXBP1,
ASH2L, GPATCH1, ZCRB1, DDX41, RABGGTA, TGS1, PPAN, CENPI, SKIC8, LGALS9, GEN1, HMGCR, RTCB, RNPS1, MED29, NAT10, LLPH, TRAPPC2, LAS1L, SMC1A, PES1, NCAPD3, PIK3R4, ATP2B1, URB2,
ADSS2, TBCD, NOM1, ATRIP, TERF1, SEH1L, XRN2, NUP50, POLE, CHRFAM7A, CDCA8, NDUFB3, POM121C, LONP1, ASCC3, RPS10, LSM6, RFK, U2SURP, NUP62, NOL12, WDR70, CHMP5, PRMT5, GPN3,
RPLP2, DNAJC17, DCTN5, CDC6, RANBP2, ESF1, KDM2A, HAUS6, CDCA3, NEK3, DGCR8, CPSF6, GTF2H1, AURKA, RICTOR, SLC4A7, PDCL, HUWE1, H2AC14, MTOR, NXT1, ATP23, SPATA4, VMA21, DHPS,
BARD1, TUBGCP6, CHAF1A, CRIPT, NUP107, NUP98, DDX24, ITSN2, STK3, ZNF844, NAA10, WFDC9, URM1, DAD1, LYRM2, FBL, LCE1A, YEATS4, FCGR1A, PTPN23, PPBP, IL18, ZWINT, PPP1R10, LIN9,
INTS3, ANAPC11, CRCP, RBM48, ING3, C1D, BRD4, NUCLEOLIN, PPAT, BNIP1, SMIM7, GTF2F2, GMPPB, CMPK1, EIF3CL, H2BC15, PTPN11, SLC25A38, GTF3C3, RBMXL1, PAK1IP1, USP12, STAM, SPCS2, DDOST,
ZBTB35, MED9, UBE2NL, AGR3, TOP3A, RPF1, DNAAF10, MED19, HSP90B1, SLC35B1, SDHD, TOMM20, ORC1, PRC1, EIF3J, NOPCHAP1, NOC2L, CMTR1, BORA, PRP4K, H2BC11, ALG2, PRAMEF6, H2BC21, POP4,
MRGBP, PSG2, CENPL, GTF2H3, H2BC13, RPL35, ERLN, RNF8, DDX49, TAF1B, ESS2, ZC3H18, RNF146, ORC5, THG1L, KRTAP5-11, RARS1, TMA7, TRAPPC1, NDUFB10, NFYA, EAPP, SSB, MED26, TXN,
CCNC, PPP1CB, DPH3, NPM1, DNAJC11, TMA16, CTNNBL1, KLF5, KIF4A, FAIM, TCP1, CDC26, ZNF705D, STAMBP, ABCB7, PAICS, TTF2, NSMCE2, LARS1, TAF2, NSRP1, SNX24, SOD1, RPL22, BOP1,
KRR1, LRRC37A3, PSMB1, CYP2C18, UTP14A, TAF1, CETN3, TRAPPC11, SLC7A5, POP1, S100G, FNTB, SYVN1, TFRC, TPRKB, ZNF429, GNL3L, MT1A, USP8, HAUS4, IFNA21, ABCF1, MCM3, TRAPPC5, RNPC3,
COP1, ACACA, TCEAL7, STH, RWDD4, ERCC2, CFL1, PDS5A, PTMA, PAGE5, MRPL48, SMG5, NUBP2, AP1S2, KRAS, CD52, PRPF3, NMD3, CKS2, WAPL, ZRSR2, POLR3C, UBB, INTS7, MCM10,
ATP6AP2, COX7B, SUZ12, EXOSC5, NDC80, PPIA, TAF1C, TICAM2, ZNG1A, BCLAF1, ATP6V0B, VPS37A, HAUS1, DNMT1, COXFA4, TMEM167A, GTF3A, POLR1A, EIF5B, AKIRIN2, ZC3H13, BRD2, SRRM1, TLK2, CHIC1,
TRIAP1, ILF3, ST3GAL6, PNISR, PCDHA12, RHOQ, YJU2B, USP36, TTI2, SMC2, NAA38, DCTN6, RAP1B, BRIX1, LIN52, SRRT, MRPL10, CNOT7, CT83, UTP4, IFNL2, RB1CC1, ELP6, NIT2, ELP5,
WDR5, ACSL5, NUP43, OSTF1, KRT8, CTU1, EFL1, SLC25A5, POLR1E, TP53RK, RBM28, AATF, HNRNPA1, PPP1R11, AKTIP, PPP3R1, GAB4, UBE2L3, ICE1, MRPS10, RMI1, LIN28B, ALDOA, KIF18A, CEBPZ,
ZNF91, NOP14, SPOUT1, RPN2, DEXI, H2BC8, ZNF285, NXF2, FAM133B, ZNF273, EIF3C, UBA6, GCNT3, SCD, SCG5, CEP192, RRP1, RCN1, VPS18, DHX33, ZNF559, DIS3, DDX1, EIF3G, UBE2Q2,
FNBP4, DNAJA3, TIMM22, PPID, AAR2, E4F1, HEMGN, RBM19, PRPF18, FMC1-LUC7L2, KRTAP4-8, VPS50, ZNG1C, ACTR3, MED18, NSMCE4A, MESD, ZNF574, LGALS9C, LEO1, EIF3M, PAPOLA, KRTAP5-3, POTEJ, SUPV3L1,
MICOS10, RGS13, HNRNPM, PMF1-BGLAP, CINP, GUK1, HNF1A, TTC19, HSBP1, ZNHIT6, CYP2C9, ZNF225, LCE2A, SIN3A, ZC3H8, MED1, PABPC1, SMAD4, CCDC66, MRPL11, RBBP5, RRS1, VNN2, EXOSC6, BTAF1,
ARHGAP11A, STIP1, NAMPT, NOTCH2NLA, MPHOSPH6, NUP54, CENPE, UQCRFS1, DUSP14, PLGLB2, SRSF11, ZNF20, POLR3K, CIAO1, CRCT1, COL3A1, CNGA1, TIPIN, METTL15, PRRC1, MAPK10, SLF2, GINS3, CEP95, SLC38A11,
ATOSB, TLK1, KCTD9, TAF1D, CCNB1, RNF25, CFAP20, NFYC, MRPL41, GJA1, SLC3A2, METTL3, SPDYE1, SLC39A7, BCCIP, RPS27L, KLHL10, CCP110, NOL9, OMD, LCE2D, CIAPIN1, SNRNP48, DDX46, VN1R1,
GSTO2, ORC3, GABPB1, CHERP, ACTR3C, TTF1, TEX10, OTUD4, PTTG1, TIMM44, YAP1, NAA20, LETMD1, KLRF2, SNAPC5, KRTAP9-2, AGAP7P, HSF2BP, RBM42, ZNF730, SKP2, SKA1, TAF1A, ZNF727, UBE2V1,
GZMH, FGFR1OP2, C5orf58, TBC1D8B, NCAPD2, AMER1, HAUS3, RPL10, MSL1, TRMT5, DPCD, AHCY, DONSON, MAPRE1, RNF2, PIGY, BPTF, DNM1L, NCDN, CAPZA2, CD58, NOP53, H3C1, HDAC3, ATG5,
ATP5PD, KRTAP21-1, SSX2, EMP2, TTI1, MMS19, RNF103-CHMP3, NDUFV2, NOC4L, BACC1, GOLGA7, UGT1A8, UROD, BIRC8, OLA1, HMGN5, KRTAP4-2, NCAPH, RBM8A, CALCOCO2, IL3, TMED10, MRPL16, AFG3L2, KBTBD3,
ZCCHC10, ZNF479, NIPBL, PRDX3, YTHDF2, LCE1F, WAC, IFITM3, LCE5A, CSGALNACT2, KRTAP12-4, SNRNP40, IDH3A, NEFM, CCNE2, WDR5B, UVRAG, SNRPC, GTF2IRD2B, ZNF180, DEFB115
